Organism: Homo sapiens
Source: Enrichr library LINCS L1000 Chem Pert
Set type: genes differentially expressed after treatment with a drug or compound
Resource: https://clue.io/

Up-regulated or higher (54):
ABLIM1, ACTN1, AMIGO2, APOD, AREG, BEX3, BTG2, CAMK2N1, CCN2, CCNG2, CDC42EP3, CHIC2, CLTB, CRYBG1, DIPK1A, DUSP4, ETHE1, F12, F2RL1, FHL2, GABRP, GAS1, GDF15, GOLM1, GSN,
ICAM1, IGFBP7, IMPDH2, ITGB5, KLF4, KRT23, MAFF, MARCKS, MYC, NEDD9, NFATC3, NFIL3, NRGN, PDZK1IP1, PNKP, QARS, RGS10, SLC7A1, SMAD3, SOX9, TARBP1, TGFBR2, TGM2, TM9SF3, TNFRSF21,
TRIM2, TUBB2A, WSB1, ZMYM2

Down-regulated or lower (39):
- CCT2 (chaperonin containing TCP1 subunit 2)
- CSRP2 (cysteine and glycine rich protein 2)
- DNMT3A (DNA methyltransferase 3 alpha)
- SAR1B (secretion associated Ras related GTPase 1B)
- FRZB (frizzled related protein)
- BAG2 (BAG cochaperone 2)
- SELENOW (selenoprotein W)
- PDLIM1 (PDZ and LIM domain 1)
- COL3A1 (collagen type III alpha 1 chain)
- SLC39A8 (solute carrier family 39 member 8)
- CALM1 (calmodulin 1)
- COL1A2 (collagen type I alpha 2 chain)
- BCAT1 (branched chain amino acid transaminase 1)
- REG1A (regenerating family member 1 alpha)
- HEBP1 (heme binding protein 1)
- TFPI2 (tissue factor pathway inhibitor 2)
- AUTS2 (activator of transcription and developmental regulator AUTS2)
- FABP5 (fatty acid binding protein 5)
- RPL39L (ribosomal protein L39 like)
- ZIC1 (Zic family zinc finger 1)
- PPP2R5E (protein phosphatase 2 regulatory subunit B'epsilon)
- TERF1 (telomeric repeat binding factor 1)
- SMARCA1 (SNF2 related chromatin remodeling ATPase 1)
- TOMM34 (translocase of outer mitochondrial membrane 34)
- SLPI (secretory leukocyte peptidase inhibitor)
- ZC3H15 (zinc finger CCCH-type containing 15)
- DHRS2 (dehydrogenase/reductase 2)
- HLA-DRA (major histocompatibility complex, class II, DR alpha)
- NRN1 (neuritin 1)
- PDE1A (phosphodiesterase 1A)
- GHR (growth hormone receptor)
- HSPD1 (heat shock protein family D (Hsp60) member 1)
- EMP2 (epithelial membrane protein 2)
- PSME2 (proteasome activator subunit 2)
- SCG5 (secretogranin V)
- ALOX5 (arachidonate 5-lipoxygenase)
- S100A9 (S100 calcium binding protein A9)
- REEP5 (receptor accessory protein 5)
- NIBAN1 (niban apoptosis regulator 1)

Gene list: LJP009 MCF7 24H-ALW-II-38-3-10
